# POGK

Organism: Homo sapiens
Source: Harmonizome dataset CM4AI KOLF21J CRISPRi Gene Perturbation Atlas
Set type: gene perturbation
Association: gene-gene perturbation associations by differential expression of gene A following perturbation of gene B
Measurement: gene expression by RNA-seq

pogo transposable element with KRAB domain. The exact function of the protein encoded by this gene is not known. However, this gene product contains a KRAB domain (which is involved in protein-protein interactions) at the N-terminus, and a transposase domain at the C-terminus, suggesting that it may belong to the family of DNA-mediated transposons in human. [provided by RefSeq, Jul 2008] (NCBI Entrez Gene Database, 57645)

Increased expression (252):
BOLL, SLC9A2, ANKRD7, PCDHGA7, SLC12A3, MANSC4, NRIP2, ALPK2, CCDC92, TICAM1, MEOX2, THPO, NAPSA, LRRTM2, TLE6, PYDC1, PKP1, ERVFRD-1, TNFRSF18, SLC4A9, SCNN1D, NHLH1, GRM2, SMC1B, GIPR,
ATP5MGL, MYL3, FAM240C, SPINK14, LGI1, MUC20, MS4A4E, ATOH7, TSHZ1, MUC1, MRC1, TRIM15, ITIH6, NANOS3, CABP4, RSPH6A, ENTHD1, IGFL2, NAPB, EPB42, SP7, B3GALT2, PECAM1, SHCBP1L, NEU4,
DRAM1, CACNG1, PARP10, SMIM5, C6orf58, CPB1, PTH2, ZNF230, CSTL1, GUCY2F, LMO7, FAM221B, ADAMTS9, PPIAL4H, VN1R1, MYZAP, PROZ, GRAP, ZNF441, LY6H, GCSAM, ARMCX5-GPRASP2, PARVG, ROPN1B, ROPN1L,
CPNE8-AS1, SMIM45, PEAK3, CBY2, TERB1, SPACDR, CABCOCO1, PLPP4, CCN3, PLEK2, HID1, ACMSD, CFAP99, KLHL33, COX7A1, LIPC, DDX43, ARHGDIB, NRN1, PLVAP, AMBP, MAG, C7orf57, CLDN22, PRR4,
CREB3L3, C1QL3, TLR8, C10orf67, SLC22A25, C3orf80, SLC6A1, CCL27, NUTM2G, PCDHA11, SCN3A, AMER2, FADS6, MST1, MAGEA9B, CDRT15L2, TEX12, DEFB134, KLK6, FSTL4, SVOP, IL9R, SREK1IP1, IL40, ABCA12,
HUS1B, KCNA6, EBF2, DNAH10, TRAPPC10, KCNS1, ANKRD60, ANKRD61, CYP2A6, LCN9, SHOX, SLC6A17, ANKRD33, TREH, SNX31, C9orf57, NT5DC4, PPP1R3A, SCNN1B, LKAAEAR1, PITX3, PRICKLE4, FXYD4, TM4SF19, ADRA2A,
CNTF, ST8SIA4, TPRX1, GJC2, FGF9, BCL2A1, FGF7, ITGA3, EPHB3, KCNA5, KCNA1, SLC22A9, MSANTD1, ADAM29, GDPD3, GPRC5D, NT5C1B, GPRC5A, OXER1, IL17A, UBXN10, LOXL4, AKR7A3, ICAM4, SLC25A31,
LDLRAD2, CLEC2A, MACROD2, GABRG1, SERF1A, BHLHA15, SNAPC2, PIGC, P2RY1, ACTG1, PISD, RRM2B, ESCO2, FOXRED1, RIPK4, GLYATL1, RBM5, GUCY2D, COX5B, VAC14, GPR19, MVB12B, RPL34, ACADL, GRIA1,
SUMO2, CEBPZ, BUD31, IQANK1, FAM161A, MCF2L2, RFK, SESN1, TDRD1, FAM13A, TCF7L2, TIPARP, HAX1, SOX4, SHROOM1, ACKR4, CNNM2, FGF12, ZNF461, ZNF710, ADAT1, SF3B1, PLCB1, RALGAPA2, CKAP2,
NCOA1, LHFPL4, LSM10, RAPGEF6, MYBL1, USP46, TIMMDC1, KCTD20, IDH3B, ARHGAP42, SLC67A1, GRK7, KCTD19, SMIM36, FTL, CPM, HNRNPAB, NUBPL, UBXN6, RAB3D, PKP4, ANKRD23, MYO10, NUFIP2, B4GAT1-DT,
TMLHE, WDR88

Decreased expression (121):
- ZNF524 (zinc finger protein 524)
- SPDYE12 (speedy/RINGO cell cycle regulator family member E12)
- MGAT4A (alpha-1,3-mannosyl-glycoprotein 4-beta-N-acetylglucosaminyltransferase A)
- ABCB1 (ATP binding cassette subfamily B member 1)
- ESPN (espin)
- CBX4 (chromobox 4)
- CEBPA (CCAAT enhancer binding protein alpha)
- ABCC8 (ATP binding cassette subfamily C member 8)
- NOX3 (NADPH oxidase 3)
- CCR9 (C-C motif chemokine receptor 9)
- CDHR4 (cadherin related family member 4)
- OCSTAMP (osteoclast stimulatory transmembrane protein)
- RNF4 (ring finger protein 4)
- CFAP43 (cilia and flagella associated protein 43)
- APOB (apolipoprotein B)
- FLNC (filamin C)
- PADI3 (peptidyl arginine deiminase 3)
- SHC4 (SHC adaptor protein 4)
- NELL1 (neural EGFL like 1)
- EPN3 (epsin 3)
- PSD2 (pleckstrin and Sec7 domain containing 2)
- AHNAK2 (AHNAK nucleoprotein 2)
- TMC8 (transmembrane channel like 8)
- NLRP1 (NLR family pyrin domain containing 1)
- SLC7A9 (solute carrier family 7 member 9)
- MEIS2 (Meis homeobox 2)
- ALOX15B (arachidonate 15-lipoxygenase type B)
- GPR146 (G protein-coupled receptor 146)
- EXD1 (exonuclease 3'-5' domain containing 1)
- ERAS (ES cell expressed Ras)
- ADAMTS5 (ADAM metallopeptidase with thrombospondin type 1 motif 5)
- GBX1 (gastrulation brain homeobox 1)
- RENBP (renin binding protein)
- SRL (sarcalumenin)
- FLRT3 (fibronectin leucine rich transmembrane protein 3)
- C8orf48 (chromosome 8 open reading frame 48)
- ALKAL1 (ALK and LTK ligand 1)
- TMEM63A (transmembrane protein 63A)
- CARMIL3 (capping protein regulator and myosin 1 linker 3)
- CC2D2B (coiled-coil and C2 domain containing 2B)
- COX7B2 (cytochrome c oxidase subunit 7B2)
- CD200R1 (CD200 receptor 1)
- PCDHA3 (protocadherin alpha 3)
- CCL5 (C-C motif chemokine ligand 5)
- FANCD2OS (FANCD2 opposite strand)
- MEF2D (myocyte enhancer factor 2D)
- PYY (peptide YY)
- GRINA (glutamate ionotropic receptor NMDA type subunit associated protein 1)
- RPL19 (ribosomal protein L19)
- ACD (ACD shelterin complex subunit and telomerase recruitment factor)
- PIGU (phosphatidylinositol glycan anchor biosynthesis class U)
- TBX6 (T-box transcription factor 6)
- SPMIP8 (sperm microtubule inner protein 8)
- JPT2 (Jupiter microtubule associated homolog 2)
- CSNK1E (casein kinase 1 epsilon)
- ZNF480 (zinc finger protein 480)
- ARHGAP22 (Rho GTPase activating protein 22)
- MLF2 (myeloid leukemia factor 2)
- PSMB8 (proteasome 20S subunit beta 8)
- CLCN7 (Cl-/H+ antiporter 7)
- GTF2H5 (general transcription factor IIH subunit 5)
- CYP2R1 (cytochrome P450 family 2 subfamily R member 1)
- SLC35E1 (solute carrier family 35 member E1)
- RAB43 (RAB43, member RAS oncogene family)
- MARCHF8 (membrane associated ring-CH-type finger 8)
- SNRPE (small nuclear ribonucleoprotein polypeptide E)
- POU6F1 (POU class 6 homeobox 1)
- FHIP2B (FHF complex subunit HOOK interacting protein 2B)
- MARCHF9 (membrane associated ring-CH-type finger 9)
- PCNX3 (pecanex 3)
- PLTP (phospholipid transfer protein)
- TXLNB (taxilin beta)
- SAXO4 (stabilizer of axonemal microtubules 4)
- WDR18 (WD repeat domain 18)
- SPMIP2 (sperm microtubule inner protein 2)
- PTAFR (platelet activating factor receptor)
- TLE1 (TLE family member 1, transcriptional corepressor)
- MROH9 (maestro heat like repeat family member 9)
- PDLIM3 (PDZ and LIM domain 3)
- PELI1 (pellino E3 ubiquitin protein ligase 1)
- ZNF551 (zinc finger protein 551)
- SPMIP5 (sperm microtubule inner protein 5)
- CCDC12 (coiled-coil domain containing 12)
- UFSP2 (UFM1 specific peptidase 2)
- PPP2R5E (protein phosphatase 2 regulatory subunit B'epsilon)
- MECOM (MDS1 and EVI1 complex locus)
- MTHFR (methylenetetrahydrofolate reductase)
- JCAD (junctional cadherin 5 associated)
- GRIK3 (glutamate ionotropic receptor kainate type subunit 3)
- CFAP221 (cilia and flagella associated protein 221)
- TMEM74B (transmembrane protein 74B)
- ACSS1 (acyl-CoA synthetase short chain family member 1)
- APBB3 (amyloid beta precursor protein binding family B member 3)
- CCDC68 (coiled-coil domain containing 68)
- TMEM178A (transmembrane protein 178A)
- N4BP2 (NEDD4 binding protein 2)
- KDM4A (lysine demethylase 4A)
- PLAA (phospholipase A2 activating protein)
- S100A16 (S100 calcium binding protein A16)
- BBLN (bublin coiled coil protein)
- NACA (nascent polypeptide associated complex subunit alpha)
- PDE4C (phosphodiesterase 4C)
- ZNF438 (zinc finger protein 438)
- PBX1 (PBX homeobox 1)
- FBN1 (fibrillin 1)
- TAF1A (TATA-box binding protein associated factor, RNA polymerase I subunit A)
- GOLGA5 (golgin A5)
- CDC37L1 (cell division cycle 37 like 1, HSP90 cochaperone)
- BAZ1B (bromodomain adjacent to zinc finger domain 1B)
- RIC8A (RIC8 guanine nucleotide exchange factor A)
- LPXN (leupaxin)
- AVEN (apoptosis and caspase activation inhibitor)
- UTP4 (UTP4 small subunit processome component)
- FAM76A (family with sequence similarity 76 member A)
- SMIM10L2B (small integral membrane protein 10 like 2B)
- TAOK3 (TAO kinase 3)
- SLC35E2B (solute carrier family 35 member E2B)
- LMTK3 (lemur tail kinase 3)
- IRAK1BP1 (interleukin 1 receptor associated kinase 1 binding protein 1)
- MED4 (mediator complex subunit 4)
- ADCK2 (aarF domain containing kinase 2)
